Down-regulated Genes In Cortex Of 10 Mon HD Q175 Mice Vs Q20 PMID26900923
Homo sapiens, Enrichr library HDSigDB Human 2021

Study: PMID:26900923
Set type: gene signatures collected for Huntington's disease research
Resource: https://www.hdinhd.org/

Genes (1044):
ABCA17P, ABHD1, ABHD3, ABHD6, ABLIM2, ABR, ACAA1, ACAA2, ACOT11, ACSBG1, ACSL3, ACSL6, ACSS1, ACSS2, ACTA1, ACTR1B, ACVR1C, ADAM23, ADAM33, ADAM8, ADAMTS13, ADAMTSL2, ADARB1, ADCY2, ADGRB1,
ADHFE1, ADSS2, AFAP1L1, AGA, AGMAT, AGT, AHCYL1, AIFM3, AK2, AK5, AK8, AKAP5, AKT2, ALAD, ALDH1L1, ALDH1L2, ALDH3B2, ALDH7A1, ALDOC, ALLC, ALOX12B, AMT, AMY1A, AMY1B, AMY1C,
AMY2A, AMY2B, ANGPTL2, ANKRD13B, ANKRD23, ANKRD35, ANKRD63, AP1G2, AP1S1, APLN, APOE, AQP1, ARHGAP10, ARHGAP33, ARHGAP4, ARHGEF15, ARHGEF25, ARHGEF39, ARPP19, ARPP21, ARR3, ASPG, ASPNAT, ASPRV1, ASRGL1,
ATAD2, ATF6, ATG12, ATP1A1, ATP1A2, ATP1B2, ATP2A2, ATP2B2, ATP6V1C2, AVP, B4GAT1, BAALC, BAG1, BAIAP2, BAP1, BATF3, BAZ1A, BBLN, BCAN, BCKDHB, BMP1, BNIP5, BOK, BORA, BPIFB4,
BRK1, BRMS1, BTBD10, BTBD17, BUB1B-PAK6, C2CD4C, C4A, C4B, C4B_2, CA10, CA11, CA12, CA2, CA3, CAB39L, CABLES2, CABP1, CABP7, CACNG3, CACNG6, CAD, CALM1, CALM2, CALM3, CALML4,
CAMK2A, CAMK2B, CAMK2N1, CAMKK1, CAMKK2, CAMKV, CAMTA2, CAP2, CARTPT, CASQ1, CAT, CATIP, CATSPERG, CAVIN1, CAVIN3, CBR3, CCDC163, CCDC183, CCDC24, CCDC27, CCDC28B, CCDC3, CCDC74A, CCDC74B, CCKBR,
CCL27, CCN2, CCNG1, CD164L2, CD300LG, CD302, CD4, CD55, CD59, CD6, CD63, CDC34, CDH22, CDH24, CDH3, CDH4, CDK16, CDK5R1, CDKN1C, CDPF1, CENPW, CFAP206, CFAP300, CFAP53, CFAP57,
CFAP69, CFAP92, CFP, CHGA, CHGB, CHI3L1, CHIA, CHN1, CHRM1, CHRM3, CHRNA10, CHST1, CHST11, CIAO3, CIMAP3, CINP, CIZ1, CKB, CLCN1, CLEC11A, CLEC18A, CLEC18B, CLEC18C, CLIC6, CLK3,
CLU, CMBL, CNGA2, CNPY3, CNTFR, COA8, COCH, COL13A1, COL15A1, COL17A1, COL20A1, COL8A2, COPS7B, COQ8B, CPE, CPLX2, CPLX3, CPNE2, CPNE5, CPNE9, CRACDL, CRELD1, CRHBP, CRHR1, CRHR2,
CRIP2, CSDC2, CST3, CTXN1, CTXND1, CX3CL1, CXCL14, CXXC5, CYGB, CYP11A1, CYP2D6, CYP2D7, CYP2G1P, CYP46A1, CYP4F11, CYP4F12, CYP4F2, CYP4F3, DAB1, DAGLA, DAGLB, DAZAP2, DBP, DBX2, DCBLD2,
DCDC2B, DCDC2C, DCLK1, DCXR, DDAH1, DDHD1, DDIT3, DDIT4L, DDN, DESI1, DGAT2L6, DGKB, DGKZ, DHCR7, DHRS3, DIO3, DIRAS2, DKKL1, DLEC1, DLG4, DLGAP1, DMP1, DMPK, DMTF1, DNAI1,
DNAI4, DNAJC10, DNAJC21, DNASE1L2, DOC2A, DOC2GP, DOK3, DPP10, DPY19L1, DRC11L, DRC3, DRC7, DUSP13B, DUSP14, DUSP18, DUSP7, ECRG4, EDNRB, EEF2KMT, EFHD1, EFHD2, EGLN1, EIPR1, ELL3, ELOVL1,
ELOVL7, EMC3, ENC1, ENO2, ENTPD2, EPHA10, EPHX1, EPHX2, EPOP, EPOR, EPS8, EPS8L2, ERBB2, ERC2, ERFE, ESPNL, ETNK2, EVA1A, EVC, EVC2, EXTL1, FADS1, FADS2, FAHD1, FAM107A,
FAM131A, FAM163A, FAM163B, FAM174C, FAM184B, FAM43A, FAM81A, FAM86B1, FAM86B2, FANCD2, FARP1, FBXW7, FCHO1, FDFT1, FERMT2, FGF9, FGFR1OP2, FGFR3, FGFRL1, FHIP1A, FHL2, FJX1, FNDC3B, FOXJ1, FPGT,
FRZB, FST, FUT8, FUT9, FXYD1, FXYD5, FZD10, FZD10-AS1, GABBR1, GABRD, GAD1, GAL3ST3, GANC, GCNT4, GDPD5, GFRA2, GFY, GGA2, GHR, GJA1, GLB1L2, GLDC, GLRX2, GLT8D2, GLUL,
GM2A, GNAL, GOLM1, GOLT1A, GPCPD1, GPD1, GPM6B, GPR153, GPR37L1, GPR83, GPX6, GRAMD2B, GRIA3, GRIN2C, GRM3, GRM4, GSG1L, GSTA1, GSTA2, GSTA3, GSTA5, GSTM1, GSTM2, GSTM3, GSTM5,
GUCY1A1, GUCY2GP, H2AZ2, H2BC10, H2BC11, H2BC21, H2BC4, H2BC5, H2BC6, H2BC7, H2BC8, HABP4, HACE1, HAPLN1, HAPLN4, HAUS3, HDAC11, HDDC3, HEMK1, HERC6, HEY1, HHATL, HIGD1A, HIPK4, HJV,
HLF, HOPX, HPCAL1, HPDL, HPN, HRAS, HRH3, HRK, HSPA1A, HSPA1B, HTRA1, HTT, IDH2, IGFBP2, IGFBP4, IGFN1, IGSF11, IGSF9, IGSF9B, IL10RB, IL11RA, IL33, ILRUN, INF2, INHBA,
INPPL1, INSL5, INTS7, IPCEF1, IQCJ-SCHIP1, ISCA1, ISOC2, ISYNA1, ITGA10, ITGA11, ITGA9, ITIH3, ITPA, ITPKA, ITPKB, ITPRID1, JDP2, JMJD7-PLA2G4B, JPH4, JSRP1, KALRN, KASH5, KCNA1, KCNC1, KCNC3,
KCNG2, KCNH3, KCNH4, KCNIP2, KCNIP3, KCNJ10, KCNJ13, KCNJ5, KCNJ9, KCNK1, KCNK13, KCNK4, KCNQ1OT1, KCNQ5, KCNS2, KCNV1, KCTD1, KCTD15, KCTD17, KCTD4, KCTD6, KIAA0513, KIF17, KIF22, KIF5C,
KISS1, KL, KLHDC7A, KLHL17, KRT1, KRT18, KRT2, KRT8, LAMP5, LANCL1, LARGE1, LBHD2, LBP, LCAT, LDHB, LDHD, LEMD1, LGI4, LIMD2, LIN7B, LINC02210-CRHR1, LINGO1, LINGO3, LIPG, LIX1,
LLGL2, LMO1, LMO4, LPL, LRATD1, LRIG1, LRRC32, LRRC74B, LRTM2, LUZP2, LXN, LY6D, LY6E, LYNX1, LYNX1-SLURP2, LYRM7, MACIR, MAF, MAN1C1, MAP6D1, MAPK12, MAPK4, MAPK6, MAS1, MAT2B,
MATN2, MCTP2, MCTS1, MDFIC2, MDGA1, MED9, MEGF11, MEI1, MELK, METRN, METRNL, METTL17, MFAP3L, MFGE8, MGLL, MICOS10-NBL1, MIEN1, MIR124-1HG, MMD2, MMP15, MMP17, MOXD1, MPP4, MRPS14, MSANTD1,
MSLNL, MST1, MST1L, MT3, MTERF1, MTHFS, MTPN, MTRFR, MTSS2, MXRA7, MYBPC3, MYH1, MYH2, MYH4, MYH6, MYH7, MYL4, MYLK3, MYO1A, MYOD1, MYORG, NAPA, NAT8, NAT8B, NBL1,
NCALD, NCAN, NCBP2AS2, NCS1, NDRG2, NDRG3, NECAB2, NECAB3, NEFM, NELL1, NELL2, NET1, NEU2, NGEF, NIBAN3, NLK, NLRC3, NLRP6, NMB, NOS1AP, NPL, NPTN, NPTX2, NPY, NPY5R,
NRGN, NRN1, NRN1L, NRSN1, NRXN3, NSDHL, NTNG2, NTRK3, NTSR2, NUDT3, NUDT7, NUPR1, NUTF2, NXN, OAF, OBSCN, ODAD3, ODAD4, ODC1, ODF4, OGA, OLFM1, OOEP, OPRK1, OR4D1,
OR51E2, OSCAR, OTOF, OTOP2, PAGR1, PAK1, PAK6, PAQR7, PARVA, PBLD, PCP4L1, PCSK2, PCSK9, PDE7B, PDE8A, PDE8B, PDIA5, PDP1, PENK, PER3, PFKL, PFKM, PGAM2, PGBD5, PHKG1,
PHLDA3, PHTF1, PHYHIP, PIM1, PIN1, PIP5K1B, PIP5KL1, PITPNC1, PITPNM2, PIWIL2, PKD2L1, PKHD1L1, PKIG, PKNOX2, PKP1, PLA2G4B, PLA2G5, PLA2G7, PLCB1, PLD3, PLEKHA2, PLEKHG4, PLEKHN1, PLEKHO1, PLEKHO2,
PLK5, PLPP3, PLPP6, PLTP, PLXND1, PMEPA1, PNKD, POLN, POP5, POU2F2, PPM1H, PPME1, PPP1R1A, PPP1R1B, PPP1R36, PPP1R37, PPP1R9B, PPP3CA, PPP3R1, PPP4R4, PPP6R1, PRADC1, PRCD, PRDX5, PRDX6,
PRELP, PRICKLE3, PRKAR1B, PRKCA, PRKCB, PRKCE, PRKG2, PRLR, PRMT8, PRRT2, PRRT3, PRSS23, PRSS53, PRX, PRXL2A, PRXL2B, PTCH2, PTDSS2, PTK2B, PTMS, PTN, PTPN3, PTPN5, PTPRVP, PTTG1IP,
PYGM, QDPR, QKI, QRFPR, R3HDM1, RAB40A, RAB40AL, RAB40B, RALY, RAMP1, RAMP3, RAPGEFL1, RASA4, RASA4B, RASD1, RASD2, RASGEF1B, RASGEF1C, RASGRF2, RASGRP1, RASGRP2, RASL10A, RASL10B, RBFOX1, RBFOX3,
RBM20, RBM47, RBP1, RBP4, RBPJ, RD3, RDH10, RDH5, REC8, REEP2, RFC5, RFLNB, RFX2, RGL1, RGS10, RGS11, RGS12, RGS14, RGS16, RGS20, RGS4, RGS7, RGS8, RHOBTB2, RHPN1,
RIDA, RILPL1, RIN1, RING1, RNF115, RNF207, ROBO3, RPA3, RPH3A, RPP14, RPP25, RPS6KA2, RRAGD, RREB1, RSPH1, RSPO2, RTN4, RTN4R, RTN4RL1, RYR1, S100A1, S1PR1, SAMD3, SARDH, SBNO1,
SCARA5, SCARF1, SCD, SCG3, SCHIP1, SCN1B, SCN4B, SCN5A, SCRN3, SCUBE1, SDF2L1, SDF4, SEBOX, SEC14L1, SEC14L2, SEC61A1, SEMA3F, SEMA4A, SEMA5B, SEMA7A, SEPTIN5, SERF2, SERPINE2, SERPINH1, SERTM1,
SFRP5, SFXN5, SGSM2, SH2D5, SH3BP1, SH3RF2, SHISA4, SIPA1L1, SIRPA, SIRPB1, SIRPG, SLC16A4, SLC16A6, SLC16A8, SLC17A7, SLC1A2, SLC1A3, SLC23A3, SLC25A18, SLC25A34, SLC25A37, SLC25A41, SLC27A3, SLC28A1, SLC2A12,
SLC30A2, SLC30A3, SLC38A3, SLC39A10, SLC39A12, SLC39A2, SLC4A11, SLC4A4, SLC6A11, SLC7A10, SLC7A4, SLC9A5, SLCO1C1, SMARCD3, SMIM10L1, SMOC2, SMOX, SMPD3, SMPD4, SMPDL3A, SNAI3, SNAP25, SNW1, SORBS2, SORCS3,
SORT1, SOWAHA, SPA17, SPAG16, SPAG5, SPARCL1, SPCS3, SSC5D, SST, SSU72, ST3GAL4, ST6GALNAC4, STAC2, STAC3, STARD10, STARD3, STARD8, STK32B, STK32C, STMN4, STXBP2, SULF1, SUSD2, SYNE4, SYNPO,
SYNPR, SYT12, SYT7, SYTL1, TAFA1, TAMALIN, TBC1D2, TBC1D22A, TBCE, TCAP, TCTN2, TEF, TESC, THAP1, THEM6, THPO, THRSP, THSD7B, TIMP4, TLCD1, TLCD3B, TLCD4, TLL2, TM6SF2, TMC4,
TMCO6, TMEFF2, TMEM114, TMEM116, TMEM132E, TMEM141, TMEM14A, TMEM176A, TMEM176B, TMEM179, TMEM198, TMEM200B, TMEM210, TMEM231, TMEM25, TMEM40, TMEM47, TMEM91, TMEM97, TMPRSS11A, TMPRSS6, TMT1A, TNFRSF4, TNFRSF8, TNNC1,
TP53I11, TPM1, TPPP, TRAIP, TRANK1, TRIL, TRIM37, TRIM54, TRIM8, TRIP10, TRPC6, TSKS, TSLIG3C, TSNAX, TSPAN11, TSPAN12, TSPAN33, TSPAN5, TSPAN7, TSPYL5, TST, TTC7A, TTC7B, TTC9B, TTL,
TTLL11, TTLL3, TTPA, TTYH1, TTYH3, TUBA8, TUBB2A, TUBB2B, TWF2, TYRO3, TYW5, UBE2G2, UBE2QL1, UBTF, UNC13D, USP2, VAMP1, VAT1L, VDR, VIP, VSIG2, VSNL1, VSTM2L, VTCN1, VWA1,
VWA5B1, WFDC3, WFS1, WIPF3, WNK4, WNT1, WNT10B, WNT7B, WWC1, YAP1, YIPF1, YWHAH, ZBTB7C, ZFPM1, ZFYVE28, ZMYND10, ZMYND8, ZNF703, ZNF706
